Gene set: BRD-K10655148
Species: Homo sapiens
Database: Harmonizome dataset LINCS L1000 CMAP Chemical Perturbation Consensus Signatures
Set type: small molecule perturbation
Association: gene-small molecule associations by differential expression of gene following small molecule perturbation
Measurement: gene expression by L1000 assay

Increased expression (12):
- SLC35B1 (solute carrier family 35 member B1)
- CSH1 (chorionic somatomammotropin hormone 1)
- GARRE1 (granule associated Rac and RHOG effector 1)
- PDS5A (PDS5 cohesin associated factor A)
- PMP22 (peripheral myelin protein 22)
- ABCD4 (ATP binding cassette subfamily D member 4)
- GHRHR (growth hormone releasing hormone receptor)
- CNTN2 (contactin 2)
- CCP110 (centriolar coiled-coil protein 110)
- SLC27A3 (solute carrier family 27 member 3)
- POLR3D (RNA polymerase III subunit D)
- YTHDF1 (YTH N6-methyladenosine RNA binding protein F1)

Decreased expression (22):
PCDH11X, WDR7, CDR1, PSMD2, GALR1, FBXO11, LYN, PLA2G7, ARL15, SOX3, GCNT4, KLK2, ZNF384, KDM5A, OR12D3, SMIM2, KLK3, SCN9A, TXNL1, LAMB4, NFATC1, ANO10
